Organism: Homo sapiens
Source: Enrichr library LINCS L1000 Chem Pert
Set type: genes differentially expressed after treatment with a drug or compound
Resource: https://clue.io/

Up-regulated or higher (65):
GAS6, PRNP, CIB1, GABARAPL1, CAPG, MT1F, GLRX, ACBD3, TM2D1, NPC1, WIPI1, LDLR, S100A6, TSC22D3, ACSL3, APOD, MT1M, ASMTL, TGM2, CRABP1, ADGRG6, KRT18, MAGED2, VEGFC, SRGN,
TFPI, LCN2, MEIS1, ATP1A1, INPP1, WFDC1, HERPUD1, MTHFD2, HAPLN1, CD9, TWF2, AAK1, SCNN1A, GREM1, SLC67A1, CCDC92, ARL6IP5, PCK2, KLF6, DDX3Y, PDZK1IP1, VAT1, ERBB3, RGS10, TFF1,
SRPX, RABAC1, CCN1, TGFBR2, MMP7, TMC5, PIP, ETHE1, RARRES1, MAOA, TNFRSF10B, ABCC4, IFITM1, LRP10, DUSP6

Down-regulated or lower (94):
CEBPA, ELANE, TACC3, H2AX, PBK, BEX1, CDK1, CDC20, CD36, TNC, CILP, ADM, THY1, UBE2C, SKP2, XIST, MAD2L1, TOP2A, TPX2, WEE1, GINS1, MPO, SERPINA1, CDC25A, SORL1,
CENPU, VCAN, CDC25B, ZWINT, HMGB2, CDKN3, CLU, LYPD1, GGH, IL1R2, PTPRZ1, VRK1, MCM5, KPNA2, HOXB7, TIMP3, COL1A2, HSPA2, MAFB, ARL6IP1, ENOPH1, POLE2, PLK1, EREG, OIP5,
AUTS2, GFAP, UBE2S, MCAM, DHRS2, NPTX1, CD24, SPRR1A, MELK, BIRC5, HMMR, YKT6, CDC6, SRSF7, ESPL1, KIF20A, FABP5, BCL11A, PCLAF, CSTA, CCNA2, STMN1, MYBL2, HMGB1, TRIP13,
GATM, DLGAP5, TRMT5, NEB, ARG1, TK1, TMEM97, SMAD1, TREM1, FEN1, SLN, EIF4A1, GRWD1, S100A8, RRM2, HMOX1, GINS2, ARPP19, TDO2

Gene list: LJP007 HEPG2 24H-KW-2449-10
